Gene list: CPC020 PC3 6H-BRD-K64517075-10.0
Species: Homo sapiens
Database: Enrichr library LINCS L1000 Chem Pert
Set type: genes differentially expressed after treatment with a drug or compound
Resource: https://clue.io/

Up-regulated or higher (216):
COX7C HEY1 ATXN10 CROCC DPT ADCY2 DHPS DCTD CLOCK STUM SMC1A IL17RC ATXN2L CA14 ANP32A JUN CCDC59 REG1CP SPDL1 GTF2H2B FOXC2 CCDC22 NPTX1 COPS7A CEP72
KCNJ1 CHRDL1 ACOX3 ENTREP3 CEP76 FCHSD2 COX16 ABCA6 MNAT1 FOXRED2 CDHR1 PAX4 NOP14-AS1 EPS8L1 JPT2 DDX28 CERS4 ATF1 MYG1 TRAPPC3 HSPA1L ARHGEF15 GRIK1 EPB41L2 RRAGA
TBXA2R H4C4 CARMIL1 ASPA OR2B2 ADRA2B ACTG1 CAT NEU2 ANKRD17 ATP2C1 C5 COTL1 DNMT3L BCL10 FSCN1 ATG9A LAP3 BAHCC1 NUP62 CHMP1B KIF5C NPTN CAPN10 CXCR4
RAP1GAP TRIM13 BCR NABP1 CBFA2T2 FZD3 SYK GRID2 ATP11A GLRX3 PHKB KCNJ5 LAMA1 CPD PAX8 CACNA1D CA12 CPS1 FOSL2 CORIN RGS9 CLN8 ABCA5 CORT RSU1
CRYGB EHD1 AOX1 CDC45 BCL6 ARHGAP33 EPOR DCAF10 COL8A2 EPB41L3 ATP1A1 TAF4 C11orf71 CLPB APOOL BCL2L14 PLCE1 CALU HIGD2A CEP83 NOTCH1 HNRNPH3 UBQLN2 CNPY2 CCND2
BCKDK GABRB3 AQP1 REX1BD AKR1C2 CSNK1G1 CAB39 CST8 CDH3 AGO2 CRYGC CCR6 GCLC ADIPOR1 DSG2 DPM2 HNRNPAB APOE CXCR3 NFATC3 CTBP2 ARID5B CD244 CLDN7 NPHP4
CFH IDUA HEMK1 ERLIN1 SNCA ADCYAP1 CRCP NAXD HSD17B11 C2CD5 EMC7 NRP2 IFNGR1 CCL25 ARHGAP35 DBH UBE2C BTF3P11 BRS3 FOXI1 IL27RA AKR1C3 RBM15B MAPRE3 MAP2K5
DYNC2LI1 ACTL8 COL1A1 GZMA ASRGL1 HIGD1B ATP5F1D MAIP1 EN1 PUDP ARHGAP19 FBXL12 AP2S1 AKR1B1 ACSF2 LDB3 ADH5 ATP2B1 AK2 ADRA2A CCR9 FAM149B1 DYNLT1 CTBP1 CTF1
DGKE CPA2 AP1M2 LRPAP1 CCT6A ESR1 HLA-C ACTL7B NOS3 PRELP DDB1 HNF4G ELAVL1 CD6 ABHD2 C1QB

Down-regulated or lower (72):
ABL1, ACAA1, ACTR5, ADCK2, ADK, AFM, AGER, AHCYL2, ANKRA2, ANKRD2, API5, ARL2BP, ASGR1, ATRX, ATXN7L1, BHLHE40, BNIP3L, CALML5, CAPN9, CCDC33, CCN2, CEP68, CLTB, CLU, COPB2,
CRISP3, CRK, CTTN, DAGLA, DALRD3, DCAF6, DCLK2, DCP1A, DDX3X, DNAH6, EED, ENSA, FAM234B, FGA, GABRR2, GFPT1, HCG4B, HLA-DMA, HPCAL4, HTR3A, IGSF3, ITGA5, KCNK7, LINC01565, LPGAT1,
LYRM1, MACF1, MAPKAPK2, NGRN, NUS1P3, OXCT1, PHGDH, POU4F2, RECK, RPL39L, RUVBL1, SLC75A1, SPAG7, STAT5B, TP53BP1, ZBTB3, ZNF839, ZNRF4, ZSCAN12, ZSCAN16, ZYX, ZZEF1
